Gene set: Erlotinib_SW 900
Species: Homo sapiens
Database: Harmonizome dataset Tahoe Therapeutics Tahoe 100M Perturbation Atlas
Description: Erlotinib perturbation in SW 900 cell line (Tahoe Therapeutics)
Set type: drug perturbation
Association: gene-drug perturbation associations by differential expression of gene following drug perturbation
Measurement: gene expression by RNA-seq

Increased expression (100):
- PTGS2 (prostaglandin-endoperoxide synthase 2)
- NAMPT (nicotinamide phosphoribosyltransferase)
- NPM1 (nucleophosmin 1)
- CXCL8 (C-X-C motif chemokine ligand 8)
- HSPA5 (heat shock protein family A (Hsp70) member 5)
- CYP1B1 (cytochrome P450 family 1 subfamily B member 1)
- TRIO (trio Rho guanine nucleotide exchange factor)
- RPL26 (ribosomal protein L26)
- FOS (Fos proto-oncogene, AP-1 transcription factor subunit)
- EREG (epiregulin)
- SUCO (SUN domain containing ossification factor)
- TXNRD1 (thioredoxin reductase 1)
- FTH1 (ferritin heavy chain 1)
- RACK1 (receptor for activated C kinase 1)
- BZW1 (basic leucine zipper and W2 domains 1)
- AKAP9 (A-kinase anchoring protein 9)
- SLC38A1 (solute carrier family 38 member 1)
- CEP350 (centrosomal protein 350)
- TPR (translocated promoter region, nuclear basket protein)
- EMP1 (epithelial membrane protein 1)
- TBC1D22A (TBC1 domain family member 22A)
- DSTN (destrin, actin depolymerizing factor)
- SEC31A (SEC31 homolog A, COPII component)
- TMF1 (TATA element modulatory factor 1)
- TIPARP (TCDD inducible poly(ADP-ribose) polymerase)
- PRELID2 (PRELI domain containing 2)
- TMSB4X (thymosin beta 4 X-linked)
- TAS2R14 (taste 2 receptor member 14)
- RPL31 (ribosomal protein L31)
- FOSB (FosB proto-oncogene, AP-1 transcription factor subunit)
- CDC42BPA (CDC42 binding protein kinase alpha)
- FAM13A (family with sequence similarity 13 member A)
- RLF (RLF zinc finger)
- EZR (ezrin)
- RAD21 (RAD21 cohesin complex component)
- ZC3H11A (zinc finger CCCH-type containing 11A)
- GPBP1 (GC-rich promoter binding protein 1)
- YWHAG (tyrosine 3-monooxygenase/tryptophan 5-monooxygenase activation protein gamma)
- CSDE1 (cold shock domain containing E1)
- RPS12 (ribosomal protein S12)
- SF3B1 (splicing factor 3b subunit 1)
- HSP90AB1 (heat shock protein 90 alpha family class B member 1)
- RPL9 (ribosomal protein L9)
- CARD16 (caspase recruitment domain family member 16)
- MYADM (myeloid associated differentiation marker)
- MAP3K4 (mitogen-activated protein kinase kinase kinase 4)
- SEC24D (SEC24 homolog D, COPII component)
- BIRC3 (baculoviral IAP repeat containing 3)
- MAPKAPK2 (MAPK activated protein kinase 2)
- SCLT1 (sodium channel and clathrin linker 1)
- RPS5 (ribosomal protein S5)
- CRY1 (cryptochrome circadian regulator 1)
- GPRC5A (G protein-coupled receptor class C group 5 member A)
- GOLGB1 (golgin B1)
- GBE1 (1,4-alpha-glucan branching enzyme 1)
- BNIP3 (BCL2 interacting protein 3)
- PELI1 (pellino E3 ubiquitin protein ligase 1)
- ARID4A (AT-rich interaction domain 4A)
- UBR2 (ubiquitin protein ligase E3 component n-recognin 2)
- SERINC1 (serine incorporator 1)
- PTPN11 (protein tyrosine phosphatase non-receptor type 11)
- TNFAIP2 (TNF alpha induced protein 2)
- RPL11 (ribosomal protein L11)
- EYA1 (EYA transcriptional coactivator and phosphatase 1)
- OPTN (optineurin)
- RSRC1 (arginine and serine rich coiled-coil 1)
- AP3B1 (adaptor related protein complex 3 subunit beta 1)
- NFATC2 (nuclear factor of activated T cells 2)
- OGFRL1 (opioid growth factor receptor like 1)
- IPMK (inositol polyphosphate multikinase)
- RPS2 (ribosomal protein S2)
- TTC3 (tetratricopeptide repeat domain 3)
- CXCL3 (C-X-C motif chemokine ligand 3)
- NEBL (nebulette)
- CCDC186 (coiled-coil domain containing 186)
- NFKBIZ (NFKB inhibitor zeta)
- CALM2 (calmodulin 2)
- KAZN (kazrin, periplakin interacting protein)
- ZC3H12C (zinc finger CCCH-type containing 12C)
- SIK3 (SIK family kinase 3)
- GNAI1 (G protein subunit alpha i1)
- RPL30 (ribosomal protein L30)
- EGLN1 (egl-9 family hypoxia inducible factor 1)
- CLINT1 (clathrin interactor 1)
- HLA-E (major histocompatibility complex, class I, E)
- ABL2 (ABL proto-oncogene 2, non-receptor tyrosine kinase)
- LIFR (LIF receptor subunit alpha)
- CRIM1 (cysteine rich transmembrane BMP regulator 1)
- MBNL2 (muscleblind like splicing regulator 2)
- ABLIM3 (actin binding LIM protein family member 3)
- ARRDC3 (arrestin domain containing 3)
- GOLGA4 (golgin A4)
- UBE3C (ubiquitin protein ligase E3C)
- CDC73 (cell division cycle 73)
- NFE2L1 (NFE2 like bZIP transcription factor 1)
- SEC61A1 (SEC61 translocon subunit alpha 1)
- CXCL1 (C-X-C motif chemokine ligand 1)
- HERC1 (HECT and RLD domain containing E3 ubiquitin protein ligase family member 1)
- CTBP2 (C-terminal binding protein 2)
- SMC5 (structural maintenance of chromosomes 5)

Decreased expression (100):
FN1, GAPDH, MT2A, NDRG1, PTMA, PABPC1, ERO1A, NRG1, VCL, PHLDA1, EXT1, ITGA2, HMGA2, HIF1A, WSB1, NRP1, HLA-B, ASPH, ABCA1, TXNIP, HNRNPH1, CDH11, RBPJ, KMT2E, POLR2A,
TMSB10, NTN4, RTN4, FTL, PKM, OGA, ELL2, ETV1, ZFP36L1, PTBP3, RAB31, ACTN4, DCBLD2, ITGA3, KDM5B, RNF213, HSP90B1, MYO10, IL6ST, FOXP1, FNDC3A, SQSTM1, NHS, FNDC3B, TMEM156,
GNB1, IFI27, SETD5, OSMR, SLC25A37, TOP1, COPA, NRIP1, PGK1, P4HB, ENO2, ATP2B1, GNAS, ARPC2, SPRED2, PAFAH1B1, IGFBP3, ANXA2, AKAP12, SMYD3, PALLD, MKLN1, PCBP2, HMGB1, TFPI,
RERE, ARID4B, SLC20A1, UGCG, YWHAZ, GLIS3, NR3C1, CAPZA1, CPEB4, TSC22D2, WWTR1, KMT2C, TGFB1, FHL2, NXN, RNF24, NPEPPS, SMURF2, B4GALT5, GLUL, FOXO3, KCMF1, BMPR2, LRP5, VIM
